Organism: Homo sapiens
Source: Enrichr library Gene Perturbations from GEO
Set type: genes differentially expressed after knockdown, knockout, mutation or overexpression of the named gene
Resource: http://www.ncbi.nlm.nih.gov/geo/

Up-regulated or higher (318):
AARS1 ABCF1 ACAT2 ADM ADRM1 ADSL AEN AHSA1 AIMP2 ALKBH3 ALKBH5 ANAPC13 ANP32B ANXA1 ARHGEF18 ARPC5L ASNS ATF4 ATOX1 ATP6V0B ATP6V1E1 AXL BCAP31 BCYRN1 BOLA2B
BOP1 BRD2 BRIX1 BUD31 C8orf33 C8orf76 CAP1 CBS CCDC59 CCND1 CCT2 CCT6A CCT8 CD9 CDC20 CDK2AP1 CEBPB CEP55 CHPT1 CNBP CNOT11 COPS5 COX7A2L CSTF2 CXXC1
CYB5B DCP2 DCTN5 DDAH1 DDX1 DDX21 DDX39A DDX47 DIMT1 DKC1 DNAJB11 DNAJC9 DUSP5 EBNA1BP2 EIF1 EIF3B EIF3D EIF3G EIF3H EIF4A3 EIF5A EIF6 EMC4 EMG1 EMILIN2
EMP1 EMP3 ENTR1 EXOSC3 EZR FAM241B FASN FAU FBL FLNC FOSL1 G3BP1 GAGE12J GAGE6 GARS1 GCLM GDI2 GHITM GLA GNL2 GNL3L GNPDA2 GTF2E2 H2BC12 H3-5
H4C3 HACL1 HAX1 HMGCS1 HNRNPC HSD17B10 HSPA1A HSPA1B HSPA9 HSPH1 IL13RA2 ILF2 IMP4 IMPA1 IMPDH2 IRAK1 ITGB1 KLHDC3 KPNA4 KPNB1 KRT80 KRTCAP2 LIN28B LMNA LSM7
LTV1 LYAR M6PR MAGOH MAPKAPK3 MAPRE1 MARS1 MBD4 MED20 MED6 METAP2 METTL5 MICA MIF MORF4L2 MPHOSPH6 MRFAP1 MRPL1 MRPL15 MRPL18 MRPL3 MRPL41 MRPS10 MRPS17 MRPS18C
MRPS22 MRPS30 MTHFD2 MYG1 NABP1 NARS1 NCBP2 NDUFA8 NDUFB2 NDUFS5 NIFK NOL7 NOP16 NOP2 NOSIP NRIP3 NSDHL NSUN2 NUDC ODC1 PA2G4 PABPC1 PAF1 PAK1IP1 PAM16
PBDC1 PCID2 PDCD2L PELO PEX5 PFDN5 PFKP PHGDH PITHD1 PLAU PLAUR PLRG1 POLR1C POLR2F POLR2H POMP PPIB PPP1R14B PPP1R15A PPP2CA PPP3R1 PRDX1 PRDX5 PRICKLE4 PRMT1
PRPF19 PSAT1 PSMB3 PSMB7 PSMC1 PSMD8 PTBP1 PUF60 RAB10 RAB7A RABEPK RABGGTB RACK1 RANBP1 RARS1 RBM14 RBM22 RDH11 REXO4 RNA28S5 RNF7 RPF2 RPL19 RPL23 RPL26
RPL29 RPL31 RPL4 RPL5 RPL6 RPL7 RPLP0 RPLP1 RPLP2 RPN1 RPP21 RPS10 RPS13 RPS16 RPS17 RPS19 RPS20 RPS4X RPS7 RPS9 RRP36 RSL1D1 RTN4 S100A10 SARS1
SAT1 SCAMP3 SCO1 SDC4 SEC61G SERPINE1 SF3A3 SF3B2 SF3B4 SFT2D1 SFXN1 SHMT2 SLC3A2 SLC7A5 SLIRP SNAR-A1 SNRPA1 SNRPB SRPRB SSB STARD7 STC1 STIP1 STOML2 STRAP
SYS1-DBNDD2 TACO1 TAF15 TDG TFAM TFRC TIMM10 TIMM23 TMCO1 TMX2 TNFRSF12A TOMM34 TOMM40 TPD52L2 TPI1P2 TPRG1L TRA2B TRIB3 TRMT1 TSLIG3A TSR2 TTC4 TUBA1A TXNRD1 U2AF2
UBC UBE2M UBE2V2 UHMK1 UQCRH UQCRQ URI1 VDAC2 VGF XRCC5 YARS1 YIF1A ZFP36 ZMPSTE24 ZNF593 ZNF622 ZNHIT6 ZYX

Down-regulated or lower (282):
ACTG1, ACTN1, AHNAK2, AHR, AIF1L, AKR7A2, ALPP, AP3S1, ARL6IP1, ARL6IP6, ARPC5, ATG7, ATP5F1A, ATP5F1C, ATP5F1E, ATP5PD, ATP6V0E2, ATP6V1A, B2M, BAG3, BASP1, BHLHE40, BIRC3, BOLA3, BTBD2,
BTG1, C12orf57, CALM1, CALM2, CALM3, CAMLG, CAP2, CAPN1, CARHSP1, CCDC9B, CCN2, CCNB1, CCNG1, CCNI, CD44, CDH2, CDK6, CENPF, CHMP1B, CITED4, CKLF, CKS1B, CKS2, CLDN1, CLEC2D,
CLIP3, CLPTM1L, CMC2, CNIH4, COMMD3, COX16, COX5A, COX5B, COX6B1, COX7B, COX7C, COX8A, COXFA4, COXFA4L3, CTDSP2, CTHRC1, CTPS1, CYB5A, CYC1, DAP, DCAKD, DCBLD2, DDT, DECR1, DEK,
DERA, DNAJC28, DNMT1, DOCK10, DPYSL2, DYNC1H1, E2F5, EEF1A2, EFHD2, EHD1, EIF3E, ENO1, EPHA2, ERH, ETS1, EVL, FAAP100, FH, FLOT2, FOXN2, FSCN1, FTL, GABARAPL2, GAGE7, GAPDH,
GLG1, GPX4, GSTO1, H2AJ, H2AZ1, HCFC1R1, HDDC2, HINT1, HMGN1, HNRNPA2B1, HNRNPAB, HNRNPD, HSPB1, ID1, ID3, IFITM2, IFNGR2, IRAK2, ITGAV, ITM2B, JUND, KLF2, KLHL5, LAGE3, LAMA5,
LAMTOR4, LASP1, LDHA, LDLR, LGALS1, LINC00938, LTA4H, MACF1, MALT1, MAN2B2, MARCKS, MARCKSL1, MAT2A, MATR3, MCM7, MCM8, MCUB, MDH1, MIS18BP1, MRGBP, MRPL51, MRPS6, MSH6, MT1A, MT1X,
MT2A, MXD4, MYH10, MYH9, MYL12A, MYL6B, NAA38, NDUFA2, NDUFB3, NDUFB5, NDUFV2, NETO2, NFKB1, NFKB2, NFKBIA, NIBAN2, NME4, NOL12, NPC2, NQO1, NT5C2, NT5E, NUCKS1, NUP107, OGT,
PCBP1, PCBP2, PCLAF, PDHB, PGM1, PHPT1, PIK3R2, PIR, PLEKHA1, PLOD1, POLR2I, PRDX3, PRSS23, PSMB4, PSMB6, PSME2, PTMA, PTTG1, PURB, QARS, RABAC1, RANGAP1, RBMX, RCC2, REXO2,
RFX5, RHEB, RHOA, RIPOR1, RNF181, RPA3, RPIA, RPL11, RPL13AP3, RPL15, RPL22, RPS15A, RPS18, RPS23, RPS24, RPS27A, RPS27L, RPS28, RPS29, RSRP1, SCD, SEPTIN9, SF3B6, SGSM2, SLC20A1,
SLC25A5, SLC25A51, SLC38A2, SMAD3, SMIM14, SOD1, SPDL1, SQSTM1, SRSF5, STMN3, SUMO2, TBCA, TCF25, TGFBI, THBS1, THEM6, TIMP2, TM4SF1, TMBIM4, TMEM106C, TMEM123, TMEM158, TMEM181, TMEM230, TMEM243,
TMEM41B, TMEM51, TMEM59, TMEM9B, TNNT1, TPM1, TPT1, TRAF1, TRMT112, TTF2, TUBB, TUBB3, TUG1, TYMS, TYMSOS, UAP1, UBB, UQCRHL, VCL, VEZF1, VPS29, WDR54, WSB2, YAP1, YWHAQ,
YY1, ZDHHC8, ZNF14, ZNF486, ZNF512, ZNF529, ZNHIT3

Set: GAPDH KD human GSE15723 sample 2239
Study: GSE15723
